# CPC014 VCAP 24H-hy-70044-10.0

Organism: Homo sapiens
Source: Enrichr library LINCS L1000 Chem Pert
Set type: genes differentially expressed after treatment with a drug or compound
Resource: https://clue.io/

Up-regulated or higher (75):
PNMA2, VAMP2, ING1, ALOX5AP, BMP15, JPT2, LETM1, ADCYAP1, NR0B2, KCNMA1, TM4SF1, PLCE1, CAPN10, NOTCH1, CMAS, BBIP1, GJB3, CCDC6, ARID1A, HSPA1L, BTD, GNRHR, CHRDL1, PTPN21, TAF4,
UBOX5, NAXD, GLO1, THOC2, ADAMTS8, DST, ALMS1, TCP11L1, NPR2, PIGF, EIF4G3, MTMR7, COCH, ZC3H7B, ARHGAP22, IGF1R, PSMB5, POU3F2, COPZ1, UBL4A, QKI, EGFR, NBR1, NCR3, AGPAT4,
CCR1, CNOT7, MAP2K2, CLEC4A, HIC2, CLCN7, CA5BP1, ARHGAP28, ACAA2, ETV2, NPY, GHR, MEIS3P1, MLN, PLPBP, CA12, CFLAR, ZNF329, RIPOR1, GNB5, LMF2, ARHGEF18, ATP5MJ, XK, H2BC8

Down-regulated or lower (82):
HAND2, FOLH1, VPS51, IL16, JMJD6, DDOST, TXNDC9, CTNND1, CLTCL1, DPP6, PTPRK, RRP8, ICA1, CABIN1, ADGRE5, CRIPT, CROCC, EAF2, ADCY1, DOK2, SRC, CALR, ADRB2, CNOT4, CETN3,
APBA2, BECN1, OPLAH, BAHD1, QTMAN, ADRA1A, ASIC1, TPD52L2, EFCAB14, C19orf53, PRKACA, ADGRE3, EED, GFER, SMNDC1, SIKE1, ASGR1, CYP1A1, MBNL2, HLA-DRA, TMEM242, CDC25A, UTP25, UBE3B, LINC00652,
ABHD17A, HLA-B, COMMD9, TARBP1, ESS2, BTC, ADGRB1, IGSF3, CTTN, HGF, BEND5, BMP1, CHRNE, GUCY1A2, RRP12, CHD9, ATXN7L1, CASP3, CAPN2, COL6A1, ZMYM2, CDS1, IKBKB, C8A, TIMM17B,
FABP7, CRYBB1, AGTR2, TGFBR2, DOT1L, CCDC88A, FGFR2
